Gene list: Pentoxifylline-1170 mg/kg in CMC-Rat-Heart-1d
Species: Rattus norvegicus
Database: Enrichr library DrugMatrix
Set type: genes differentially expressed in rat or human cells and tissues after a compound
Resource: https://ntp.niehs.nih.gov/drugmatrix/

Up-regulated or higher (298):
Atp2b1, Ttn, Rgs5, Lzts2, Ak3, Shank3, Pts, Ppp1r14c, Idh3g, Psma5, Got2, Ndufb10, Cs, Pola2, Arl6ip5, Atp5po, Pfkm, Echs1, Rps10, Slu7, Ncoa1, Tnnt2, Ccdc80, Tob2, Pgm2,
Tln1, Oxr1, Tpt1, Glod5, Rps3a, Apoe, Rpl10a, Spag9, Tnfsf12, Lmod2, Nploc4, Schip1, Mylk3, Fyco1, Tspan12, Canx, Rbpms2, C19h1orf198, Use1, Mfn1, Pecam1, Bckdhb, Tcea3, Cox6a2, Phlda1,
Akr1b1, Spop, Abhd8, Slain2, Ndufs7, Rec114, Rangrf, Ptp4a3, Psmc4, Dennd2b, Atp5mc2, Selenow, Obscn, Atp5mf, Slco2b1, Plpp7, Lrpprc, Xirp1, Ndufa10l1, Usp14, Gclm, Ndufb8, Ldhb, Rpl32, Isca1,
Trak1, Kat2b, Hectd1, Cox18, Pyroxd2, Ccdc141, Acox1, Sln, Me3, Col4a1, Cox7b, Mrps9, Cdh13, Fam76a, Acadvl, Fahd2a, Acsl1, Nme2, Sptbn1, Vegfb, Cox5a, Txnip, Pgap6, Htra3, Psmd12,
Vim, Ankrd9, Actn2, Nrbp2, Rps17, Brox, Tmem65, Tcf4, Jam2, Junb, Ppp1cc, Ptpn3, Scn1b, Camk1, Gpc1, LOC100125365, Slc2a4, Myh9, Sesn1, Clic4, Unc119, Nexn, Hip1, Sod1, Marchf6,
Atp5f1d, Coq7, Pde4dip, Retsat, Enc1, Sh2d3c, Phospho1, Vps29, Pdk2, Ctsd, Trappc2, Kmt5a, Serping1, Slc25a20, Tnni3k, Atf3, Plaat3, Slc25a3, RT1-DMb, Gstp1, Rps6, Coa5, Acadm, Nid2, Psmd11,
Hipk1, Hipk2, Acadl, Tle5, Ap2m1, Zeb1, Cpd, Mrpl43, Ivd, Tie1, Cox8b, Psmc2, Fam89b, Npm1, Wbp2, Popdc2, Hspb7, LOC366772, Med1, Dcn, Igfbp5, Per1, Serf2, Dsp, Slc4a3,
Pmpca, Plec, Rpl6, Ddx6, Slc12a7, Fam111a, Lamb1, Srsf5, Tmem82, Btg2, Ehd2, Cd36, Bhlhe41, Bola3, Fmc1, Usp2, Mdh2, Klf9, Hspb8, Bsg, Rrp7a, Poglut3, Dcxr, Ddc, Pttg1ip,
Snx33, Ckm, Samm50, Ldhal1, Ramp2, Fyttd1, Fitm1, Jun, Eif5b-ps1, Rpl29, Zfp36, Prkar1a, Pdk1, Klf4, Atp5f1c, Cd63, Cisd3, Irf2bpl, Eif4a1, Adamts1, Selenbp1, Gypc, Nnt, Aoc3, Col6a3,
Wbp1l, Rab3a, Hspb6, Bag3, Crat, Depp1, Ccl5, Clic2, Adamtsl4, Man1c1, Atp5pb, Mavs, Anxa5, Nek7, Mrfap1, Bola1, Srsf11, Ndrg4, Acads, Gmpr, Chchd3, Alas1, Ybx1, Gsta2, Nr1d2,
Ppp1r18, Fh, C1qa, Plcg1, Csrp3, Trak2, Ndufv2, Lix1l, Trim35, Hfe, Mdh1, Fos, Nfyc, Prdx2, Smad5, Etfb, Ifngr1, Eif4e2, Dlc1, C17h6orf62-ps1, Pdlim3, Mgp, Resf1, Mybpc3, C20h6orf136,
Ldb3, Kansl2, Lamb2, Dhrs7c, Nfe2l1, Tnni3, Col6a1, Psme1, Arhgap21, Cryab, Tmed2, Lrg1, Zfp36l2, Nedd4, Hrc, Puf60, Fabp4, Abra, Cox17, Luc7l2, Cd74, Tln2, Herpud1

Down-regulated or lower (302):
Acta1, Adam15, Adora3, Adprhl1, Akr1a1, Alas2, Amfr, Ankrd13c, Ankrd46, Apln, Arf4, Arl2bp, Arl8b, Atp1b1, Atp5f1a, Atp5mc1, Atp5mc3, Atp6ap2, Atp6v0b, Atp9b, Baat, Babam1, Babam2, Banf1, Bmal1,
Bpgm, Bri3, Btbd1, Btf3, Bzw2, C18h18orf32, C1qb, C1qbp, Ca14, Calm2, Calm3, Casq2, Cavin2, Cavin3, Ccdc86, Ccn2, Ccn3, Ccng1, Cd48, Cdc42, Cdc5l, Cdkn2c, Cfap20, Churc1, Ciao2b,
Ciapin1, Cisd1, Clcn1, Cltc, Cnn1, Col4a5, Copa, Cox7a2l, Cpt1b, Cxxc5, Cycs, Cyp51, Dctn5, Ddx27, Dennd5a, Dhrs11, Dnaja2, Dnpep, Dusp3, Dusp7, Dync1i2, Dynll1, Eef1b2, Egln1, Eif5,
Eln, Emc2, Emc6, Esd, Fam162a, Fbln5, Fbxo9, Fez2, Fhl2, Flna, Fth1, G0s2, G3bp2, Gfm1, Gja1, Glmp, Gnb1, Gnpat, Golga7, Guk1, Hbs1l, Hcfc1r1, Hibadh, Hikeshi, Hk1,
Hltf, Hmga2, Hmgn1, Hnrnpk, Hopx, Hrg, Hsbp1, Hspa5, Hspa8, Hspe1, Ibsp, Id3, Ilk, Immt, Inha, Inhbe, Inpp5a, Irf9, Itga7, Itgb1bp2, Jtb, Kank1, Kgd4, Khdc4, Lage3,
Lamp2, Ldha, Lman1, Lmcd1, LOC690109, Ltap1, Ltbp4, Lum, Maf1, Mag, Manf, Mat2b, Mbtps1, Mcee, Med20, Mfge8, Mfn2, Mgat3, Micos10, Mims1, Mlip, Mmp2, Mpc1, Mrpl15, Mrpl16,
Mrpl41, Mrpl45, Mrps16, Mrps24, Mrps30, Mrps33, Mrps7, Mtmr2, Mtpn, Mtx2, Myh11, Myl3, Nap1l4, Napa, Ndufa5, Ndufaf3, Ndufb11, Ndufb7, Nlgn2, Nme1, Nptxr, Nrep, Obscn, Osbpl9, Otud4,
Pacc1, Pcbp1, Pccb, Pcolce, Pdlim1, Pecr, Penk, Pgam1, Phb2, Pitpnb, Pklr, Pla2g5, Plaa, Plbd1, Plk2, Pmp22, Pmvk, Podxl, Ppa1, Ppp1cb, Ppp1r3c, Ppp2ca, Prc1, Prph, Prr13,
Ptgr2, Ptpn11, Rab5if, Rad23b, Rarres2, Rbis, Rbm18, Rbpms, RGD1561181, RGD1565889, Rhoc, Rnasek, Rnpep, Rnps1, Rock2, Rpl23, Rps11, Rps15, Rps19, Rps8, Rrad, Rtl8a, Sar1b, Scn4a, Scp2,
Sdcbp, Sdhb, Sdhd, Sec11a, Selenof, Selenop, Septin4, Sgcb, Sh3bgr, Shisa5, Shmt2, Slc25a4, Slc38a2, Smim7, Snrnp27, Snw1, Snx3, Snx5, Sod2, Sorbs1, Sorbs2, Sox18, Sparc, Sparcl1, Ssr2,
St3gal6, Sub1, Suclg1, Sulf2, Sumo3, Tacr1, Tagln, Tagln2, Tbca, Tceal8, Tcp1, Tfrc, Tgm2, Timm10, Timm17a, Timm21, Tmed7, Tmed9, Tmem147, Tmem38a, Tmem80, Tmpo, Tnfrsf12a, Tomm22, Tpm1,
Tpm2, Tppp3, Trap1, Trappc13, Tsc22d4, Tsen34, Tspan3, Tuba1b, Tubb4b, Txn1, Uba2, Ube2j2, Ubl3, Ubxn6, Uqcrh, Usp5, Vdac2, Vdac3, Vegfa, Vps72, Wdr12, Wdr83os, Wls, Ybx3, Ywhah,
Zfand6, Zfp36l1
